c-Kit-IN-1_SW1417
Homo sapiens, Harmonizome dataset Tahoe Therapeutics Tahoe 100M Perturbation Atlas

c-Kit-IN-1 perturbation in SW1417 cell line (Tahoe Therapeutics)

Set type: drug perturbation
Association: gene-drug perturbation associations by differential expression of gene following drug perturbation
Measurement: gene expression by RNA-seq

Increased expression (100):
HSP90AB1, GARS1, HSPA9, ZFAND3, LRPPRC, CANX, SND1, NPM1, EEF2, DCBLD2, WDR43, DNAJC5, GMDS, NAMPT, HSPA8, EIF4G1, OLA1, FRMD5, EIF3A, ZNRF3, PTK2, ANKRD11, GOLGA4, UBE2E2, HSPD1,
HNRNPU, TFRC, EIF4A2, PALS2, TARS1, NCKAP1, GBE1, FAR1, TAF1D, HSPA5, PLEC, SPTBN1, HNRNPA2B1, TSC22D2, UPP1, MEMO1, PTPRN2, GRB10, IPO7, EIF3H, PUM3, KHDRBS3, PDIA6, HNRNPA1, IARS1,
FMNL2, CMSS1, APP, MATR3, FLNA, EWSR1, HKDC1, DDX56, ATP2B1, TNNC1, NUP58, PRRC2C, SET, MAPRE1, HSP90B1, NSUN2, PDIA3, SNTB1, MGAT5, FNDC3B, GPHN, SLC2A1, COG5, TOP1, HUWE1,
YWHAE, BHLHE40, OGT, ARL8B, PABPC1, MYO10, PTPRJ, MYH9, PSAT1, MTHFD1L, EZH2, NBAS, TXNRD1, SLC7A11, ATP13A3, XRN2, EIF3E, CAMKMT, SIK3, GLS2, MAP4, SPAG9, SLC3A2, ZNF841, CCNY

Decreased expression (100):
PTMA, TMSB10, FTL, GAPDH, GPRC5A, MAML2, NCEH1, BCL2L1, NFAT5, ZBTB20, B2M, LOC102724023, MYOF, TPT1, EZR, PPDPF, ZMYND8, TAX1BP1, AKAP9, RPL35A, EGR1, RPLP1, RPS21, MACC1, CST3,
PERP, IFITM1, RPLP2, GCC2, RPL28, MYO1E, SMURF2, NEBL, RPS6, BBX, RPS13, ERBIN, RPS19, RICTOR, EPCAM, SDK1, S100A6, SLC12A2, S100A10, NEK7, TFDP2, PLSCR1, SP100, VCL, SBF2,
RSF1, SLC38A1, IFITM3, TIMP2, TNRC6B, CTDSPL, CTNND1, GSTP1, CCND1, ETV6, MX2, CDC42BPA, DEK, ARHGAP42, RPL12, OSBPL10, H3-3B, KLHL24, SOX4, STAT1, IFI6, CLDN4, TMEM123, ID1, EPB41L1,
GNAS, ANKRD12, LMO7, RPL31, SYNE2, EIF1, EDN1, ELF3, KRT18, EXOC4, NEDD4L, RPS11, IER3, SLC2A3, KRT8, PSMA7, MYL12B, CALM2, CENPF, BCAS3, FBXL20, RB1CC1, TPM4, SERINC5, CBX3
